Organism: Homo sapiens
Source: Harmonizome dataset CMAP Signatures of Differentially Expressed Genes for Small Molecules
Set type: small molecule perturbation
Association: gene-small molecule associations by differential expression of gene following small molecule perturbation
Measurement: gene expression by microarray

Increased expression (98):
- IL5RA (interleukin 5 receptor subunit alpha)
- VLDLR (very low density lipoprotein receptor)
- TH (tyrosine hydroxylase)
- OASL (2'-5'-oligoadenylate synthetase like)
- MTARC2 (mitochondrial amidoxime reducing component 2)
- STON1 (stonin 1)
- CCNK (cyclin K)
- FGF18 (fibroblast growth factor 18)
- CALD1 (caldesmon 1)
- RIGI (RNA sensor RIG-I)
- PIP (prolactin induced protein)
- CHRNA9 (cholinergic receptor nicotinic alpha 9 subunit)
- SLC30A3 (solute carrier family 30 member 3)
- EPX (eosinophil peroxidase)
- BHLHE40 (basic helix-loop-helix family member e40)
- ZNF10 (zinc finger protein 10)
- SATB2 (SATB homeobox 2)
- PTPRCAP (protein tyrosine phosphatase receptor type C associated protein)
- LTBP2 (latent transforming growth factor beta binding protein 2)
- IFI6 (interferon alpha inducible protein 6)
- AKAP7 (A-kinase anchoring protein 7)
- ATF3 (activating transcription factor 3)
- LRCH1 (leucine rich repeats and calponin homology domain containing 1)
- CD58 (CD58 molecule)
- KLHL22 (kelch like family member 22)
- MEFV (MEFV innate immunity regulator, pyrin)
- VPS13D (vacuolar protein sorting 13 homolog D)
- MAPRE3 (microtubule associated protein RP/EB family member 3)
- FSTL3 (follistatin like 3)
- NUMA1 (nuclear mitotic apparatus protein 1)
- HRK (harakiri, BCL2 interacting protein)
- ASIC1 (acid sensing ion channel subunit 1)
- LARP6 (La ribonucleoprotein 6, translational regulator)
- STOML1 (stomatin like 1)
- PTPN21 (protein tyrosine phosphatase non-receptor type 21)
- TCP11L1 (t-complex 11 like 1)
- ST3GAL2 (ST3 beta-galactoside alpha-2,3-sialyltransferase 2)
- ZEB1 (zinc finger E-box binding homeobox 1)
- FGF6 (fibroblast growth factor 6)
- CCDC186 (coiled-coil domain containing 186)
- HERC5 (HECT and RLD domain containing E3 ubiquitin protein ligase 5)
- EFNA3 (ephrin A3)
- RRP12 (ribosomal RNA processing 12 homolog)
- PLEKHO2 (pleckstrin homology domain containing O2)
- RASAL2 (RAS protein activator like 2)
- TRIM3 (tripartite motif containing 3)
- KIF5A (kinesin family member 5A)
- EPOR (erythropoietin receptor)
- ZZEF1 (zinc finger ZZ-type and EF-hand domain containing 1)
- SMARCD1 (SWI/SNF related BAF chromatin remodeling complex subunit D1)
- H1-3 (H1.3 linker histone, cluster member)
- MED1 (mediator complex subunit 1)
- MMP13 (matrix metallopeptidase 13)
- SLC1A4 (solute carrier family 1 member 4)
- DOK4 (docking protein 4)
- DCAF15 (DDB1 and CUL4 associated factor 15)
- ZNF202 (zinc finger protein 202)
- IFITM1 (interferon induced transmembrane protein 1)
- OAS1 (2'-5'-oligoadenylate synthetase 1)
- LDLRAD4 (low density lipoprotein receptor class A domain containing 4)
- DIO2 (iodothyronine deiodinase 2)
- PSG9 (pregnancy specific beta-1-glycoprotein 9)
- MCOLN1 (mucolipin TRP cation channel 1)
- ALDH4A1 (aldehyde dehydrogenase 4 family member A1)
- ENTPD4 (ectonucleoside triphosphate diphosphohydrolase 4)
- EGR1 (early growth response 1)
- ARHGAP35 (Rho GTPase activating protein 35)
- MAFF (MAF bZIP transcription factor F)
- LHX6 (LIM homeobox 6)
- COL11A2 (collagen type XI alpha 2 chain)
- RNF31 (ring finger protein 31)
- FADS3 (fatty acid desaturase 3)
- NEURL1 (neuralized E3 ubiquitin protein ligase 1)
- PPIL2 (peptidylprolyl isomerase like 2)
- PPP2R5B (protein phosphatase 2 regulatory subunit B'beta)
- STS (steroid sulfatase)
- INHBE (inhibin subunit beta E)
- ZNF862 (zinc finger protein 862)
- OLFML2A (olfactomedin like 2A)
- SDC3 (syndecan 3)
- PIGC (phosphatidylinositol glycan anchor biosynthesis class C)
- GTPBP3 (GTP binding protein 3, mitochondrial)
- ICAM1 (intercellular adhesion molecule 1)
- FPR3 (formyl peptide receptor 3)
- IFIT1 (interferon induced protein with tetratricopeptide repeats 1)
- NF1 (neurofibromin 1)
- CYLD (CYLD lysine 63 deubiquitinase)
- FBXL7 (F-box and leucine rich repeat protein 7)
- TNFAIP3 (TNF alpha induced protein 3)
- SGSM3 (small G protein signaling modulator 3)
- TRIM36 (tripartite motif containing 36)
- TRAF2 (TNF receptor associated factor 2)
- PPP1R9A (protein phosphatase 1 regulatory subunit 9A)
- KCNAB1 (potassium voltage-gated channel subfamily A regulatory beta subunit 1)
- PICK1 (protein interacting with PRKCA 1)
- TRMT44 (tRNA methyltransferase 44 homolog)
- ZHX3 (zinc fingers and homeoboxes 3)
- KCTD7 (potassium channel tetramerization domain containing 7)

Decreased expression (99):
ABLIM3, AMDHD2, ASAP1, BTBD3, BTF3P12, CDC37L1, CDK3, CEMIP2, CLDND1, CLK1, CORT, CRELD1, CRY2, CRYBG3, DHX57, DMC1, ECSIT, EYA2, FAAH, FANCC, FANCE, FBRS, FBXO31, FBXW7, FCHO1,
GNL1, GPRASP1, GTF3C5, H2AC14, H2BC6, H3C2, HDAC4, HIRA, HMG20A, HSD17B11, IRAK4, KCTD20, KCTD3, KLHL2, KLHL26, L2HGDH, LIG1, LRP6, LRRC61, LRRC8E, MAB21L4, MAP3K20, NEK11, NOL6, NPIPB3,
NUBPL, NUP62CL, OGDH, PARD6A, PC, PIP5K1C, PLA2G12A, PLCB3, PPIP5K2, PPP1R3C, PPP4R3B, PPP6R3, QTRT1, REEP4, RHBDF2, SCUBE2, SEMA4A, SEMA4D, SIRT6, SLC26A6, SOWAHC, SP1, SPATA2L, SRD5A3, STAG3L1,
SYCP2, TBL1XR1, TCTN1, TET3, THRAP3, TMEM260, TMOD3, TOM1, TOP6BL, TRIM25, TRIM66, TTC33, TUBGCP5, URGCP, WDR47, XRCC2, YEATS4, ZBED8, ZC3H3, ZNF205, ZNF211, ZNF227, ZNF675, ZNHIT6

Set: drofenine-3455
